Organism: Mus musculus
Source: Enrichr library HDSigDB Mouse 2021
Set type: gene signatures collected for Huntington's disease research
Resource: https://www.hdinhd.org/

Genes (812):
A2m Abca1 Abhd3 Abi1 Abr Acap3 Acer3 Acot11 Acsl1 Actb Actg1 Actr2 Actr3 Adam28 Adap2 Adgrg1 Adk Aff1 Agap1 Agap3 Ahnak Akap13 Akr1a1 Akt3 Alcam
Alox5 Alpk1 Anapc16 Ank2 Ankrd10 Ankrd11 Ankrd44 Ankub1 Anp32a Anxa4 Aoah Ap1b1 Ap2a2 Apbb1ip Apoc1 Apoo Appl2 Arb2a Arfip1 Arhgap12 Arhgap15 Arhgap17 Arhgap20 Arhgap24 Arhgap25
Arhgap26 Arhgap5 Arid1b Arid3a Arid4b Arpp21 Arrb1 Arrb2 Asah1 Ascc3 Ash1l Atg7 Atm Atp1b3 Atp8b1 Atp8b4 Atxn1 Axl B2m B3gnt5 Bach1 Bag3 Banp Bbx Bcar3
Bcl2 Bhlhe41 Bin1 Bin2 Blnk Bmp2k Bmpr2 Bnc2 Bnip3l Brd4 Btg2 C1qa C1qb C1qc C3 Cables1 Cacna1d Cadm1 Cadm2 Calcoco2 Calm1 Camk1d Capza2 Capzb Ccnd3
Ccnl1 Ccny Cd14 Cd53 Cd63 Cd74 Cd83 Cd84 Cdk19 Cdk6 Cebpb Cebpd Celf2 Cemip2 Cerk Cers4 Cers6 Cflar Chchd7 Chd9 Chst15 Chsy1 Ciita Ckb Clasp1
Clec16a Clip2 Clk1 Clmn Cmip Cmklr1 Cmtm7 Col19a1 Cpeb3 Cpeb4 Cpm Crebbp Crebrf Crk Cryab Csf1r Csgalnact1 Csmd1 Csnk1a1 Ctbp2 Ctnna3 Ctsb Ctsc Ctsl Ctsz
Cttnbp2 Cul1 Cux1 Cx3cr1 Cyfip1 Cyp27a1 Cyth1 Cyth4 Dab2ip Dctn4 Ddx5 Dennd1a Dennd3 Dennd5a Dhfr Dhrsx Diaph2 Disc1 Dleu7 Dnajb1 Dnajb2 Dnajb6 Dnajc13 Dnajc5 Dnm2
Dnm3 Dock1 Dock4 Dock5 Dock8 Dpp10 Dpyd Dram1 Dscam Dst Dtna Dtnb Dusp10 Dusp16 Dynll1 Edil3 Eef1a1 Eif1 Eif4a2 Eif5 Elf2 Ell2 Elmo1 Eml4 Eno4
Entpd1 Epb41l2 Epb41l3 Epc1 Erbin Erc1 Erc2 Ergic1 Erich1 Esf1 Etv5 Evl Ezr Fam110b Fam13a Fam149a Fam168a Fam193a Far2 Farp1 Fbxl20 Fbxo42 Fcer1g Fcgbpl1 Fcho1
Fcho2 Fgd2 Fgd4 Fhit Fkbp5 Fli1 Flot2 Fmn1 Fmnl1 Fnbp1 Fnbp4 Fndc3a Fndc3b Fosl2 Foxn3 Foxo3 Foxp1 Frmd4a Frmd4b Frmd5 Fryl Fth1 Fus Fxr1 Gab1
Gab2 Galnt2 Gapdhrt2 Garem1 Gas6 Gatad2b Gbe1 Gcc2 Gdi2 Gfap Glcci1 Gldn Glg1 Gna12 Gna13 Gnai2 Golga4 Gpatch2 Gpatch2l Gpbp1 Gpcpd1 Gpnmb Gpr34 Gramd1b Gramd4
Grid2 Grk3 Grn Gse1 Gsn Gtf2ird1 Gykl1 Hdac9 Hectd2 Herc1 Herc4 Hif1a Hip1 Hipk2 Hivep3 Hk1 Hmgn1 Hnrnpa2b1 Hnrnpc Hnrnpdl Hsp90aa1 Hsp90ab1 Hsp90b1 Hspa1a Hspa1b
Hspa4 Hspa5 Hspb1 Hsph1 Htra1 Ibtk Id2 Ier2 Ier3 Ifngr1 Igf1r Igsf21 Igsf6 Ikzf1 Il17ra Il18 Il1rapl1 Il21r Il6st Immp2l Inf2 Ino80d Insr Ipcef1 Iqgap1
Iqgap2 Irak3 Irf8 Irs2 Itfg1 Itga9 Itgam Itgb2l Itgb5 Itm2b Itpkb Itpr1 Itpr2 Itsn1 Jade2 Jak2 Jarid2 Jazf1 Jdp2 Jmjd1c Kansl1 Kbtbd12 Kcnip1 Kcnip4 Kcnq3
Kdm2a Kdm4b Khdrbs1 Kif13a Kif16b Kif1b Klhl24 Klhl5 Klhl6 Kynu Lap3 Laptm5 Lasp1 Lcp2 Ldlrad3 Ldlrad4 Leng8 Lgmn Lhfpl2 Limd1 Lingo1 Litaf Lmo2 Lpar6 Lpcat2
Lpp Lrch1 Lrrfip1 Lrrk1 Lrrk2 Lst1 Ly86 Lyn Lyst Mad1l1 Mafb Magi1 Magi2 Malt1 Maml2 Man2a1 Map3k3 Map3k5 Map4k4 Map7 Mapk14 Mb21d2 Mbnl1 Mbnl2 Mboat7
Mbp Mcf2l Mctp1 Med12l Mef2a Mef2c Mertk Mgat1 Mgat4a Mib1 Mink1 Mis18bp1 Mitf Mknk1 Mnat1 Mob3a Mob3b Morc3 Mphosph8 Mpzl1 Mrps6 Msi2 Msn Msr1 mt-Atp6
mt-Atp8 mt-Co1 mt-Co2 mt-Co3 mt-Cytb mt-Nd1 mt-Nd2 mt-Nd3 mt-Nd4 mt-Nd4l mt-Nd5 Mtss1 Mxi1 Mycbp2 Myo1d Myo9b N4bp2l2 Naaladl2 Nampt Nav2 Nav3 Ncam2 Nck1 Nck2 Nckap1l
Nckap5 Ncor2 Ndrg1 Nedd4l Nfat5 Nfatc3 Nfia Nfic Nfkbiz Nhsl1 Nol4l Npas3 Npc1 Npepps Npl Nr6a1 Nsd2 Nufip2 Nup160 Ogfrl1 Olr1 Oprm1 Osbpl3 Osbpl6 Otulinl
P2ry12 P4ha1 Pabpc1 Pacs1 Padi2 Pafah1b1 Pag1 Paqr3 Parp14 Parp8 Parvb Parvg Pbp2 Pcdh9 Pcp4 Pcsk5 Pde1c Pde4a Pde4b Pde4dip Pde8a Pde8b Pdgfc Pdk4 Pds5a
Peak1 Peli1 Penk Per1 Pex5l Pfkfb3 Pfkl Pgk1 Phactr1 Phactr2 Phf20 Phf21a Phlpp1 Phykpl Pilrb2 Pip4k2a Pitpnc1 Pkm Pkn2 Pla2g4a Plcg2 Plcl1 Plcl2 Pld1 Plek
Plekha2 Plekha7 Plekho1 Plp1 Plxnc1 Pms1 Pnisr Pnn Ppard Ppp1cb Ppp1r12a Ppp3ca Pram1 Prdm1 Prex1 Prkag2 Prkca Prkcb Prkce Prkd3 Prmt2 Prpf4b Prrc2c Psma1 Ptges3
Ptk2b Ptpn2 Ptprc Ptprd Ptprf Ptprg Ptprj Ptprk Ptprm Pxk Qtman Rab11a Rab1a Rab20 Rab27a Rab31 Rabgap1l Ralgapa2 Ranbp3l Rangap1 Rapgef1 Rasa3 Rasgef1b Rasgef1c Rasgrp3
Rassf1 Rassf2 Rassf4 Rassf8 Rb1 Rbm47 Rcbtb2 Rcsd1 Rere Rgs1 Rgs10 Rgs12 Rhot1 Rin3 Rnf111 Rnf144b Rnf149 Rnf220 Rpl10-ps3 Rpl11 Rpl14 Rpl15 Rpl19 Rpl23a Rpl29
Rpl30 Rpl32 Rpl5 Rpl6 Rplp1rt Rps19 Rps23 Rps24 Rps25 Rps27a Rps4x Rps6 Rps7 Rreb1 Rsrp1 Rtn3 Rtn4 Rttn Rubcnl Rufy3 Rxra Ryr2 Ryr3 S100a11 S100z
Samd12 Samsn1 Saraf Sat1 Scfd2 Scin Sclt1 Sdcbp Sdccag8 Sdk1 Senp6 Serf2 Serinc5 Serp1 Serpinb9h Setbp1 Setx Sfpq Sh3bgrl Sh3bp5 Sh3pxd2b Sh3rf3 Shmt1 Shtn1 Sik3
Sipa1l1 Sipa1l2 Sipa1l3 Skap2 Sla Slc16a10 Slc16a3 Slc1a3 Slc26a3 Slc27a6 Slc2a5 Slc2a9 Slc30a10 Slc38a2 Slc39a11 Slc43a2 Slc44a1 Slc4a7 Slc6a6 Slc7a5 Slc7a6 Slc9a9 Smarca2 Smarca4 Smurf1
Snca Snx27 Snx29 Snx3 Snx6 Socs6 Son Sorcs2 Sorl1 Sort1 Sp100 Sp110 Spaca6 Spata6 Spats2l Spidr Spon1 Spp1 Spred1 Sptlc2 Sptlc3 Srgap1 Srgap2 Srgn Srpk2
Srsf7 Ssbp2 Ssh2 St18 St3gal1 St3gal2 St6gal1 St6galnac3 St7 Stab1 Stard13 Stip1 Sufu Sumf1 Syk Syndig1 Syt17 Sytl3 Tab2 Taf15 Taf1d Tanc2 Taok1 Tbc1d16 Tbc1d5
Tcf12 Tcf25 Tcf4 Tfrc Tgfbr1 Tgfbr2 Themis2 Thrb Tiam1 Timp2 Tln2 Tlr1 Tlr2 Tmcc3 Tmem156 Tmem163 Tmem176b Tmem51 Tmigd3 Tmsb10 Tmsb4x Tmtc2 Tnfaip8 Tnfrsf1b Tnpo1
Tnrc18 Tnrc6b Tpm3 Tpt1 Tra2a Trank1 Trio Trip12 Trps1 Tsc22d3 Ttc14 Ttc17 Ttc28 Ttyh3 Tuba1a Tuba1b Txnip Ubb Ubc Ube2b Ube2j1 Ube2r2 Ubxn2b Ugcg Uggt2
Uhrf2 Uso1 Usp15 Usp36 Utrn Uvrag Vps13c Vrk2 Vsig4 Vti1a Wbp1l Wdfy3 Wdfy4 Wdpcp Wipi1 Wnk1 Wsb1 Wwox Xaf1 Xpo1 Xrcc5 Ypel2 Ythdc2 Zbtb1 Zbtb16
Zbtb20 Zdhhc21 Zeb1 Zfhx3 Zfp36 Zfp36l1 Zfp36l2 Zhx2 Zmiz1 Zmynd8 Znrf2 Zranb2

Set: Genes Changed In Microglial Cells Of HD Patients Vs Control PMID32681824
Study: PMID:32681824
